Gene list: GPR112 knockdown 96h MCF7
Species: Homo sapiens
Database: Enrichr library L1000 Kinase and GPCR Perturbations
Set type: genes differentially expressed after knockdown, knockout, mutation or overexpression of the named gene
Resource: https://clue.io/

Up-regulated or higher (300):
LOC440792 GNAI1 NOP16 GUCA1A CLDN18 MTG1 FOXD3 IKZF4 UTY DTX2 MIA PDIA4 BTN2A3P RPS3A PPP2R5A LOC729164 TIAM2 LGI2 MPIG6B ADAM18 ADARB2 MGC2889 H2AC18 EIF3M PLEKHG3
POM121L2 HK2 FSCN2 SMR3A CARD10 RPA4 KRT19P2 PTPN4 ERCC2 SSTR5 PPAT OCEL1 RHOBTB2 ADRA1D MCOLN1 FAM120C PSPN ZMAT5 ACP1 CFAP74 PPP1R13L MEX3D CNTFR INSL6 UAP1
DEFB126 SLC25A17 BMP6 CABP2 ZNF35 C19orf73 AKAP13 H2BC12 RORA NOTCH1 CHKA CCZ1 FOXD2 EMX1 UPF1 SOX1 CCAR2 SEC14L3 SPN SLC35A2 RBP3 MRNIP H4C7 HES2 COX7A2L
ZNF41 MC3R DGUOK PDXDC1 NOS1 GABPA CCNA1 ASCL3 SLC7A4 SLC26A1 TNXB FNDC4 KLC2 SLC38A12 CA5BP1 EED PSMC4 LHX5 CER1 SP4 LCN1 MRTFA PTPRH ASCL1 ZZEF1
JAM2 GOT1 MAU2 RS1 FGF21 TRAF2 PACSIN3 MAP3K19 SLC6A7 GABRA2 DUX4L8 H2AP ATP2B2 EPB41L4A-DT BTNL3 RBM28 MGAT5 ZNF500 AGPAT4 OTUB2 FBXO40 ZPR1P1 ZBTB7B FLCN MEF2D
PCDHGA11 ZNF335 APOO SYNGR1 PPIAL4A PGK2 CDX4 TSC22D3 RPS6KA6 H2BC13 RRP8 CHRNA4 GCHFR GNRH1 GAD2 TMPRSS3 CCDC70 UTP14A CD84 SNX2 FN3K CTAGE11P ABCC9 AGTR2 AMBRA1
SLC19A2 VPS11 TOMM22 PCDHA5 KCNH4 CLDN14 NPY2R EPM2A CSH2 NCOR1 KRT17 RFX1 RPL23 SMIM14 CEP164 RASGRP2 IL18BP APEX2 LOC100130741 LOC100499177 USP2 PPP1R16B GPKOW ENTPD6 ABCD1
LOC220077 NCOR2 MAFK TYRO3 CTAG2 FOXE3 B9D2 SLC25A38 ZNF576 SIRPG CRYBG2 ADRA2C ADAM28 GNRH2 RPS21 NRXN1 TNFRSF14 CRYGA CHST3 CARD14 H2BC12L CST8 SLC38A1 CSF2RA COPS2
FNDC11 ARHGEF2 RTCA DNAJC4 KAT6B IL9 LOC100507424 GPR68 HS3ST3B1 PNMT HOXA6 OR2F1 OR11A1 MTERF4 CD3G PSORS1C1 TREH GP1BB SLC18A3 ADIPOQ GATA1 MYLK3 RAI1 THAP3 LCOR
MAP3K10 ZIM2 PDGFB ATXN7L1 GUCY2F CACNA1A GPATCH2L VPREB1 NOTCH3 NCAM2 KCNJ9 FETUB TJP3 FGF8 SEPTIN6 ASH1L ESRRG SLC75A1 MYLK DLGAP1 GRIN2B GMPPA P2RX3 CCL25 KCNH1
VPS53 THPO ZXDC NAA11 KCNQ1DN KCNQ4 ETV2 MCF2 NKAIN1 NAPG MED16 UNC50 YIPF2 IGFALS AGFG1 ZNF780B GAS8-AS1 GPATCH8 GRIN2D KIR3DS1 ACTL7A GPR135 RPS6 DNAJC12 KCNK5
ACACB ZNRF4 HRC SIK1 NFIL3 TTTY14 ABCC8 NXPH3 MICALL2 HCG9 HR44 LOC100131532 PPY2P CXCL2 KLHL35 LAMA5 ADRA1B LGALS13 ADIPOR1 HDLBP MYRF MRPL44 EIF2B5 GFRA2 GFOD1

Down-regulated or lower (300):
CDK10, ADGRA2, ZNF257, ISCA1, INSIG1, NPDC1, USP29, NIN, RND3, SETD4, ARMCX2, NIPBL, GABRA4, SLC4A8, IL3, IL4, ANXA2P2, LOC100506168, SETD5, USP49, CYP2B7P, RPS2P45, RBM6, CTNNAL1, LRRTM2,
TEX10, SNRNP27, CCNB1IP1, APOC4, GNL1, SIT1, SEMA6A, DNM1, MAGEB1, CDKN2B, NME7, TEX13A, PIP5K1B, ZMYM2, DSG2, ELF4, DHX9, CEMIP2, TIPRL, TCERG1, HGH1, TNFRSF11A, BMP8B, HTR1D, CFAP20,
EIF4G1, HDGF, PSMC2, FGF5, AIPL1, ALDH5A1, DDR1-DT, ADAT1, FIP1L1, COPS6, FAABTP, ADRA1A, TMED1, B3GNT3, ALDOC, MRE11, F10, NPEPL1, ORC5, SLC1A6, TRMT13, FSHB, KIAA0509, SHPK, ATG10,
PRSS1, IGLL1, LINC00574, IFT46, LMAN1L, DCLK2, TOGARAM1, PAX2, OPN1SW, SORBS3, GRN, MERTK, DUSP14, CHD1L, PSME1, ATG9A, C8A, LRRC75B, MBL2, MT4, PPP2R5E, SLC13A1, PHAF1, SLC22A11, TMEM50A,
PGM5, LRRC40, HESX1, STAU2, GNL3LP1, VPS28, HEATR6, ARPIN, ZNF16, FKTN, HRAS, MLEC, BTBD7, SOS2, TFF1, SHCBP1, THRB, CXADR, TWF2, HERC3, NYNRIN, CSRP1, DEFA6, ANKRD34C, TLK2,
CPSF1, SGCB, ASIC4, CDC14B, L1CAM, KCNG2, FANCG, NSUN7, HSD17B11, ESS2, DRG1, TMEM109, KCTD3, RNH1, NDUFS2, SERPINH1, PARP2, WDR11, NUP85, AFF2, SARS2, G3BP1, SRSF1, SUPT20H, RPIA,
ZNF197, IGSF9B, SENP2, PRUNE1, CCDC28B, TM7SF3, SLC25A40, MORC3, ASH2L, ADH5, CYP2B6, LIMA1, TRPC4, PGRMC1, YWHAH, SEMA3C, PRO2012, ZNF343, RPS10, TCEA2, MAP3K8, CDC16, IQCK, AGTPBP1, KIF22,
LOC100508797, IFNA4, RNF41, RPGRIP1, CDH8, KLF6, SF3B2, LPCAT3, GDF3, GP6, PRPF6, IFNA10, SRD5A1, U2AF1, VARS1, CYP20A1, AP1S1, PSMB8, ETV1, PLLP, MRC2, CARS1, LOC441601, APEX1, MOSPD2,
FHL3, BOP1, GABRA6, MTCL2, CCNT2, LINC00260, PPIL2, FEN1, MED6, UNC45A, CRYZ, ATAD3A, EIF4E, OXA1L, MKS1, HPR, XRCC1, FABP2, PHF21A, STK25, LCMT2, IFNA14, PSMC3, SRR, ZMYM4,
PLSCR1, STAT5B, MYO1C, IFNA7, NOC2L, CCT2, FGF2, CPS1-IT1, SEPTIN8, CENPB, SLC22A2, CNOT2, KCNAB1, HYDIN, TRAV8-3, EIF5, HNRNPUL2, MCM3AP, TMLHE, SMC1A, SIRPB1, C13ORF41, GPR85, CYP2C9, GINS1,
EEF1A1, PDE9A, CADM4, TRIP4, UTP3, DAZAP2, CISD1, GPR50, MTMR8, RTF2, AMPD3, FBL, ZNF696, TUBGCP5, ASIC1, HACD1, AP3B1, UBC, COG4, PUF60, ALG13, MAP3K3, WDFY3, LRRFIP2, MED24,
HOXB9, UBL4A, ME2, DTX2P1-UPK3BP1-PMS2P11, OTULINL, FNTB, MCHR1, MAP4K5, NUFIP1, SRSF5, UBE2D3, ACAT2, DAPK2, KMT2D, CLASP2, CNN2, ZNF484, SMARCB1, TTBK2, PLSCR3, FBXO21, NIT2, NF1, PPP1R14D, TTLL5
